# CPC006 AGS 6H-abt-751-10.0

Organism: Homo sapiens
Source: Enrichr library LINCS L1000 Chem Pert
Set type: genes differentially expressed after treatment with a drug or compound
Resource: https://clue.io/

Up-regulated or higher (89):
- AASS (aminoadipate-semialdehyde synthase)
- ABCC5 (ATP binding cassette subfamily C member 5)
- ADAM28 (ADAM metallopeptidase domain 28)
- ADRA2B (adrenoceptor alpha 2B)
- AFM (afamin)
- AMACR (alpha-methylacyl-CoA racemase)
- AP1M2 (adaptor related protein complex 1 subunit mu 2)
- AP2S1 (adaptor related protein complex 2 subunit sigma 1)
- APMAP (adipocyte plasma membrane associated protein)
- AQP7 (aquaporin 7)
- ARHGEF10 (Rho guanine nucleotide exchange factor 10)
- ARHGEF3 (Rho guanine nucleotide exchange factor 3)
- ARPC2 (actin related protein 2/3 complex subunit 2)
- ASB4 (ankyrin repeat and SOCS box containing 4)
- ATF4 (activating transcription factor 4)
- ATG9A (autophagy related 9A)
- ATP5F1D (ATP synthase F1 subunit delta)
- ATP6V1C1 (ATPase H+ transporting V1 subunit C1)
- BHLHE40 (basic helix-loop-helix family member e40)
- C6orf62 (chromosome 6 open reading frame 62)
- CA14 (carbonic anhydrase 14)
- CACNG4 (calcium voltage-gated channel auxiliary subunit gamma 4)
- CACNG5 (calcium voltage-gated channel auxiliary subunit gamma 5)
- CAPG (capping actin protein, gelsolin like)
- CAPN6 (calpain 6)
- CAPZA2 (capping actin protein of muscle Z-line subunit alpha 2)
- CAV1 (caveolin 1)
- CAV2 (caveolin 2)
- CCDC106 (coiled-coil domain containing 106)
- CCL18 (C-C motif chemokine ligand 18)
- CCNB1 (cyclin B1)
- CDC14B (cell division cycle 14B)
- CDC42EP4 (CDC42 effector protein 4)
- CENPS (centromere protein S)
- CEP72 (centrosomal protein 72)
- CHMP1B (charged multivesicular body protein 1B)
- CHRNA3 (cholinergic receptor nicotinic alpha 3 subunit)
- CHRNA4 (cholinergic receptor nicotinic alpha 4 subunit)
- CNPY2 (canopy FGF signaling regulator 2)
- COL19A1 (collagen type XIX alpha 1 chain)
- COL1A1 (collagen type I alpha 1 chain)
- COL4A3 (collagen type IV alpha 3 chain)
- CREB3L1 (cAMP responsive element binding protein 3 like 1)
- DCAF11 (DDB1 and CUL4 associated factor 11)
- DEPDC1 (DEP domain containing 1)
- DNAI2 (dynein axonemal intermediate chain 2)
- ENDOU (endonuclease, poly(U) specific)
- ENPP1 (ectonucleotide pyrophosphatase/phosphodiesterase 1)
- ESR1 (estrogen receptor 1)
- FN1 (fibronectin 1)
- GCLC (glutamate-cysteine ligase catalytic subunit)
- H2AC11 (H2A clustered histone 11)
- HDC (histidine decarboxylase)
- HEMK1 (HemK methyltransferase 1, mitochondrial release factors N(5)-glutamine)
- HLA-DRA (major histocompatibility complex, class II, DR alpha)
- HLF (HLF transcription factor, PAR bZIP family member)
- HNRNPH2 (heterogeneous nuclear ribonucleoprotein H2)
- HOMER2 (homer scaffold protein 2)
- HTR5A (5-hydroxytryptamine receptor 5A)
- HTRA1 (HtrA serine peptidase 1)
- IFNA2 (interferon alpha 2)
- IGKC (immunoglobulin kappa constant)
- IL16 (interleukin 16)
- IMP4 (IMP U3 small nucleolar ribonucleoprotein 4)
- INO80B (INO80 complex subunit B)
- ITGB3BP (integrin subunit beta 3 binding protein)
- JPT2 (Jupiter microtubule associated homolog 2)
- LAMB1 (laminin subunit beta 1)
- LMAN2L (lectin, mannose binding 2 like)
- LMBR1L (limb development membrane protein 1 like)
- LOC440434
- LOX (lysyl oxidase)
- MBNL1 (muscleblind like splicing regulator 1)
- NRP1 (neuropilin 1)
- PECR (peroxisomal trans-2-enoyl-CoA reductase)
- PGRMC1 (progesterone receptor membrane component 1)
- PIGB (phosphatidylinositol glycan anchor biosynthesis class B)
- RAB27A (RAB27A, member RAS oncogene family)
- RBMS1 (RNA binding motif single stranded interacting protein 1)
- REEP5 (receptor accessory protein 5)
- SPAG7 (sperm associated antigen 7)
- SYK (spleen associated tyrosine kinase)
- TALDO1 (transaldolase 1)
- TANC2 (tetratricopeptide repeat, ankyrin repeat and coiled-coil containing 2)
- TCERG1 (transcription elongation regulator 1)
- TMEM230 (transmembrane protein 230)
- XPNPEP2 (X-prolyl aminopeptidase 2)
- ZNF821 (zinc finger protein 821)
- ZNF862 (zinc finger protein 862)

Down-regulated or lower (50):
- ABCD1 (ATP binding cassette subfamily D member 1)
- ACAA1 (acetyl-CoA acyltransferase 1)
- ALDH9A1 (aldehyde dehydrogenase 9 family member A1)
- ALDOA (aldolase, fructose-bisphosphate A)
- AMOT (angiomotin)
- ANK2 (ankyrin 2)
- APOF (apolipoprotein F)
- ASAP3 (ArfGAP with SH3 domain, ankyrin repeat and PH domain 3)
- AURKA (aurora kinase A)
- BAZ2A (bromodomain adjacent to zinc finger domain 2A)
- CA4 (carbonic anhydrase 4)
- CAPN1 (calpain 1)
- CASKIN2 (CASK interacting protein 2)
- CDT1 (chromatin licensing and DNA replication factor 1)
- CLEC1B (C-type lectin domain family 1 member B)
- COASY (Coenzyme A synthase)
- CRISP3 (cysteine rich secretory protein 3)
- DENND3 (DENN domain containing 3)
- DKFZP434A062 (uncharacterized LOC26102)
- EIF4ENIF1 (eukaryotic translation initiation factor 4E nuclear import factor 1)
- FASTKD1 (FASTK mitochondrial RNA regulator 1)
- GM2A (ganglioside GM2 activator)
- GNA15 (G protein subunit alpha 15)
- GREM2 (gremlin 2, DAN family BMP antagonist)
- GZMB (granzyme B)
- HDAC6 (histone deacetylase 6)
- IL13RA1 (interleukin 13 receptor subunit alpha 1)
- IPO13 (importin 13)
- LINC01565 (long independently transcribed non-coding RNA 1565)
- LMX1B (LIM homeobox transcription factor 1 beta)
- MCTP1 (multiple C2 and transmembrane domain containing 1)
- NPHS2 (NPHS2 stomatin family member, podocin)
- NRIP3 (nuclear receptor interacting protein 3)
- PMS2P3 (PMS1 homolog 2, mismatch repair system component pseudogene 3)
- PPP1CA (protein phosphatase 1 catalytic subunit alpha)
- PRR16 (proline rich 16)
- PSG3 (pregnancy specific beta-1-glycoprotein 3)
- RAB31 (RAB31, member RAS oncogene family)
- RPA1 (replication protein A1)
- RREB1 (ras responsive element binding protein 1)
- STAMBP (STAM binding protein)
- SUGCT (succinyl-CoA:glutarate-CoA transferase)
- TAF1D (TATA-box binding protein associated factor, RNA polymerase I subunit D)
- TIMM17B (translocase of inner mitochondrial membrane 17B)
- UBE2L6 (ubiquitin conjugating enzyme E2 L6)
- ZNF33B (zinc finger protein 33B)
- ZNF783 (zinc finger protein 783)
- ZNF79 (zinc finger protein 79)
- ZNHIT2 (zinc finger HIT-type containing 2)
- ZNHIT6 (zinc finger HIT-type containing 6)
